BRD-A87137733_GSK-690693_MCF10A_3_h_0.04_um
Homo sapiens, Harmonizome dataset LINCS L1000 CMAP Signatures of Differentially Expressed Genes for Small Molecules

Set type: small molecule perturbation
Association: gene-small molecule associations by differential expression of gene following small molecule perturbation
Measurement: gene expression by L1000 assay

Increased expression (66):
- 1060P11.3
- ABAT (4-aminobutyrate aminotransferase)
- ABHD4 (abhydrolase domain containing 4, N-acyl phospholipase B)
- ADIRF (adipogenesis regulatory factor)
- AKR1B1 (aldo-keto reductase family 1 member B)
- AKR1C1 (aldo-keto reductase family 1 member C1)
- AKR1C2 (aldo-keto reductase family 1 member C2)
- AKR1C3 (aldo-keto reductase family 1 member C3)
- ASS1 (argininosuccinate synthase 1)
- CAV1 (caveolin 1)
- CHN1 (chimerin 1)
- CNN3 (calponin 3)
- COCH (cochlin)
- COL1A2 (collagen type I alpha 2 chain)
- CRABP1 (cellular retinoic acid binding protein 1)
- CRIM1 (cysteine rich transmembrane BMP regulator 1)
- CYP4B1 (cytochrome P450 family 4 subfamily B member 1)
- DST (dystonin)
- DUSP1 (dual specificity phosphatase 1)
- EFEMP1 (EGF-like fibulin extracellular matrix protein 1)
- EMP2 (epithelial membrane protein 2)
- FGFR2 (fibroblast growth factor receptor 2)
- FOXO1 (forkhead box O1)
- GPC4 (glypican 4)
- GPM6B (glycoprotein M6B)
- GPNMB (glycoprotein nmb)
- HCFC1R1 (host cell factor C1 regulator 1)
- HS2ST1 (heparan sulfate 2-O-sulfotransferase 1)
- ID1 (inhibitor of DNA binding 1)
- ID2 (inhibitor of DNA binding 2)
- IGFBP5 (insulin like growth factor binding protein 5)
- IGL (immunoglobulin lambda locus)
- MAN1A1 (mannosidase alpha class 1A member 1)
- MATN2 (matrilin 2)
- MTUS1 (microtubule associated scaffold protein 1)
- NMU (neuromedin U)
- NPY1R (neuropeptide Y receptor Y1)
- OLFM4 (olfactomedin 4)
- OSBPL9 (oxysterol binding protein like 9)
- P3H2 (prolyl 3-hydroxylase 2)
- PAN2 (poly(A) specific ribonuclease subunit PAN2)
- PCP4 (Purkinje cell protein 4)
- PLS1 (plastin 1)
- PPL (periplakin)
- PROS1 (protein S)
- R3HDM2 (R3H domain containing 2)
- RAD23B (RAD23 nucleotide excision repair protein B)
- RARRES1 (retinoic acid receptor responder 1)
- SAP30 (Sin3A associated protein 30)
- SCUBE2 (signal peptide, CUB domain and EGF like domain containing 2)
- SELENOP (selenoprotein P)
- SESN1 (sestrin 1)
- SPARC (secreted protein acidic and cysteine rich)
- STOM (stomatin)
- SYNE2 (spectrin repeat containing nuclear envelope protein 2)
- TFPI (tissue factor pathway inhibitor)
- TMT1A (thiol methyltransferase 1A)
- TRIM22 (tripartite motif containing 22)
- TSC22D3 (TSC22 domain family member 3)
- TSPAN7 (tetraspanin 7)
- TSPAN8 (tetraspanin 8)
- TUBA1A (tubulin alpha 1a)
- VAMP1 (vesicle associated membrane protein 1)
- VAV3 (vav guanine nucleotide exchange factor 3)
- WDTC1 (WD and tetratricopeptide repeats 1)
- XIST (X inactive specific transcript)

Decreased expression (66):
- ACTN1 (actinin alpha 1)
- ADAM12 (ADAM metallopeptidase domain 12)
- AGTR1 (angiotensin II receptor type 1)
- ALDH1A3 (aldehyde dehydrogenase 1 family member A3)
- AMD1 (adenosylmethionine decarboxylase 1)
- ASPN (asporin)
- ATXN1 (ataxin 1)
- BHLHE40 (basic helix-loop-helix family member e40)
- CCND1 (cyclin D1)
- CLEC11A (C-type lectin domain containing 11A)
- COL1A1 (collagen type I alpha 1 chain)
- CRIP1 (cysteine rich protein 1)
- CSNK1E (casein kinase 1 epsilon)
- CST7 (cystatin F)
- CSTA (cystatin A)
- CYB561 (cytochrome b561)
- DUSP4 (dual specificity phosphatase 4)
- DUSP5 (dual specificity phosphatase 5)
- DUSP6 (dual specificity phosphatase 6)
- DUSP7 (dual specificity phosphatase 7)
- EGR1 (early growth response 1)
- EMP1 (epithelial membrane protein 1)
- ENC1 (ectodermal-neural cortex 1)
- EREG (epiregulin)
- FCER2 (Fc epsilon receptor II)
- FOSL1 (FOS like 1, AP-1 transcription factor subunit)
- G0S2 (G0/G1 switch 2)
- HMGA2 (high mobility group AT-hook 2)
- HMGCS2 (3-hydroxy-3-methylglutaryl-CoA synthase 2)
- IER2 (immediate early response 2)
- IER3 (immediate early response 3)
- IGFBP4 (insulin like growth factor binding protein 4)
- ITPR1 (inositol 1,4,5-trisphosphate receptor type 1)
- LGALS1 (galectin 1)
- LIMA1 (LIM domain and actin binding 1)
- LRRN3 (leucine rich repeat neuronal 3)
- LTF (lactotransferrin)
- MAFF (MAF bZIP transcription factor F)
- MAP7 (microtubule associated protein 7)
- MARCKS (myristoylated alanine rich protein kinase C substrate)
- MCL1 (MCL1 apoptosis regulator, BCL2 family member)
- MFAP2 (microfibril associated protein 2)
- MICAL2 (microtubule associated monooxygenase, calponin and LIM domain containing 2)
- MYC (MYC proto-oncogene, bHLH transcription factor)
- MYLK (myosin light chain kinase)
- NAV3 (neuron navigator 3)
- NME1 (NME/NM23 nucleoside diphosphate kinase 1)
- NT5E (5'-nucleotidase ecto)
- PDGFA (platelet derived growth factor subunit A)
- PDLIM5 (PDZ and LIM domain 5)
- PHLDA1 (pleckstrin homology like domain family A member 1)
- PHLDA2 (pleckstrin homology like domain family A member 2)
- PIP (prolactin induced protein)
- PLAUR (plasminogen activator, urokinase receptor)
- PTHLH (parathyroid hormone like hormone)
- RGCC (regulator of cell cycle)
- S100P (S100 calcium binding protein P)
- SATB1 (SATB homeobox 1)
- SLC43A3 (solute carrier family 43 member 3)
- SNAI2 (snail family transcriptional repressor 2)
- SOX9 (SRY-box transcription factor 9)
- SPRY4 (sprouty RTK signaling antagonist 4)
- STX1A (syntaxin 1A)
- TGFBR2 (transforming growth factor beta receptor 2)
- THBS1 (thrombospondin 1)
- TICAM1 (TIR domain containing adaptor molecule 1)
